Set: bleomycin DB00290 mouse GSE485 sample 2684
Species: Mus musculus
Database: Enrichr library Drug Perturbations from GEO
Study: GSE485
Set type: genes differentially expressed after treatment with a drug or compound
Resource: http://www.ncbi.nlm.nih.gov/geo/

Up-regulated or higher (352):
1110004F10Rik, 1700097N02Rik, Abcf1, Abcg1, Aco2, Acta2, Actb, Actn1, Actn4, Adcy4, Adipor2, Adrb2, AI506816, Akirin2, Akr1b8, Alas2, Amfr, Ankrd13a, Anxa1, Anxa11, Anxa6, Anxa8, Aopep, Hap1, Arfgap2,
Arhgap45, Arhgdib, Arl6ip1, Arpc2, Atox1, Atp6v1g1, B2m, B4galt1, Bax, BC017643, BC026585, Becn1, Bnip3l, Bscl2, C1ra, C4a, C78339, Capn1, Cavin2, Cbx6, Cckbr, Ccnd1, Ccng1, Ccnl2, Cd24a,
Cd47, Cd99, Cdh1, Cdk9, Cdkn1a, Cdo1, Cebpd, Cfh, Chmp4b, Cnn2, Col1a1, Col1a2, Col6a2, Cp, Cpne3, Crlf3, Csde1, Csnk1a1, Csprs, Cstb, Ctbp1, Ctps1, Ctrb1, Ctsd, Cyb561,
Cyb5r3, Cyp2s1, Cyp4a12b, Dbnl, Dcaf12, Dcn, Dctn1, Ddit4, Defa20, Dmpk, Dnaja1, Dnajc7, Dusp1, Dxo, Ece1, Eef1a1, Efnb1, Ei24, Eid1, Eif3j1, Eif3k, Elavl1, Nbl1, Ephx1, Esd,
Ezr, F2rl1, Fam171a1, Flt1, Fmo1, Foxj1, Foxo3, Foxo4, Furin, Gabarap, Gas1, Gas6, Gatd3a, Gbf1, Gcdh, Gclc, Gdf15, Ggta1, Glrx3, Gltp, Gm10845, Gm11353, Gm11847, Gm15772, GM20341,
Gm4354, Gm5643, Gm6570, Gm7334, Gm9222, Gnl1, Gpc3, Gpr12, Gpr50, Gpx1, Gpx2, Gsn, Gsta2, Gstk1, Gsto1, Gtpbp1, Gsr, H1f0, H2-K2, H2-L, H2-Q7, H2-T13, H3c14, H6pd, Hdac7,
Hdlbp, Hgs, Hsd17b11, Hsd3b7, Hspa8, Htra2, Icam1, Igf1r, Igf2bp2, Ighv7-2, Igsf8, Immt, Ing1, Bri3, Itpkb, Jund, Jup, Kif1c, Klf13, Krt6b, Krt7, Krt86, Krtap5-1, Lamc2, Laptm5,
Lgals3, Lgals3bp, Lmna, Lmo4, Macf1, Map1lc3a, Mbnl1, Mcl1, Mcrip1, Mdm2, Midn, Mknk2, Mmp14, Mnat1, Morf4l1, Mrpl52, Msn, Mt2, Mt3, Mtpn, Mxd4, Myh9, Naa60, Nab1, Nek7,
Nfe2l2, Nfib, Nfic, Nfkbia, Nucb1, Nudcd3, Nupr1, Oga, Ogdh, Pabpn1, Paip2, Pcbp2, Pcolce, Pdgfa, Pdpn, Pea15a, Pgrmc1, Phf1, Phlda1, Phlda3, Pigt, Pip4k2c, Pkm, Plac9, Polm,
Polr2l, Ppp1cb, Ppp2r5a, Ppp3ca, Prr13, Prxl2a, Psapl1, Psd, Psme3, Ptges3, Ptp4a1, Ptp4a2, Ptp4a3, Ptprn, Pura, Rae1, Ramp2, Rap1gap, Rarres2, Rasip1, Rbm39, Rbm42, Reck, Rere, Retreg1,
Rhob, Rnase4, Rnf11, Zfp36, Rnf145, Rnf181, Rogdi, Rpia, Rpl37, Rpl37a, Rps10, Rps19, Rps3a1, Rsph1, Rxrb, Saa3, Sack1h, Samd4b, Sar1a, Scn1b, Septin2, Serpina3n, Serpine2, Sf3a2, Sft2d1,
Sh3bgrl, Sh3bp1, Shisa5, Shroom3, Sidt2, Skp1, Slc12a2, Slc25a17, Slc25a36, Slc30a3, Slc35b1, Slc50a1, Slc66a3, Slc6a9, Smad7, Smarca2, Snrk, Snx3, Sod3, Spats2, Spock2, Sprr2e, Sprr2i, Ssrp1, Ssx2ip,
St8sia4, Stab1, Stk40, Stom, Sumo3, Susd6, Sypl1, Tacstd2, Tagln, Tapbp, Tcf4, Tff1, Tgfb1i1, Tie1, Timm17b, Tm9sf2, Tmem119, Tmem129, Tmem259, Tmem70, Tnpo3, Tomm34, Top1, Tpp1, Trim43b,
Tsc22d1, Tspan13, Tubb3, Tubb6, Txn2, U90926, Ube2l3, Ube2r2, Ube2v1, Ubl3, Upk3b, Uqcrc2, Vcp, Vegfd, Vps29, Vti1b, Wdr83os, Xpr1, Yju2, Zbtb16, Zc3h3, Zfp36l1, Zfp385a, Zmat3, Zmym4,
Zmynd11, Zwint

Down-regulated or lower (248):
H2-Eb1 Ppp2r1a Slc3a2 Btg2 Jtb Sqstm1 Akr1a1 Sptbn1 Ctss Pabpc1 Chchd10 Pcbp1 Prdx1 Rps6 H2-Q2 Hbb-b2 Itgb1 Atf4 Timm17a Aldoa GM19558 Eif3g Napsa Mprip Serinc3
Rps5 S100a6 Rpl8 Med27 Rpl19 Surf4 Rnaset2a Cog6 Ptms Rps3 Cox7c Tuba1b Hspa5 Eln Psma4 Hsd17b4 Rps17 Selenbp1 Rps11 Rtn3 Sat1 Prnp Tmed10 Sgce Mtch2
Ctnna1 Igkv6-23 Ear2 Socs2 Gnai2 Cckar Aldh1a1 Hc Pomp Plac8 Rraga Mid1ip1 Psma6 Kitl Klf6 Ndufc1 Atp6v1b2 Sct Atp5pf Nisch F11r Kdelr1 Dnpep Npnt Ly6a
Sftpb F3 Cebpb Vbp1 Sumo1 Polr2g Dbp Eif4a2 Ldha Rps2 Plin2 Rnf10 Gpx3 Hsp90ab1 Crip2 Tln1 Cox17 Elovl5 Pdha1 Gpi1 Ran App Nr1d2 Snrpd2 Sod1
Sprr1b Psmc6 S100a9 Npc2 Cpd Rps28 Matn4 Hmgn1 Icam2 Dstn Trir Plat Hba-a1 Gpam Anapc5 Tmed9 Tspo Mt1 Idh2 Gm10221 S100a8 Id3 Rps7 Epn2 Cox6a1
Sec61b Gimap4 Ces1d Cd52 Tradd Atp6v0e2 Srpra Zfp94 Nrep Scn7a H2-Ea H2-Aa Imp3 Elob Arpc3 Atp5mj Tubb5 Sem1 Vegfa Sdhd Hif1a Cct7 Baiap2l1 Add1 Sec24c
Ctnnb1 Atp5f1a Uqcr10 Id2 Selenoh Ly6e Oaz1-ps Wfdc2 Uqcr11 Timp3 Psmd4 Kdr H2az1 Cops6 Scp2 Ubc Fxyd1 Anxa5 Serping1 Uba2 Ifitm3 Gps1 Rplp0 Emp2 Rab9
Slc39a8 Rps18-ps6 Polr2f Alad Tkt Cyp2f2 Pttg1ip Gsk3a Cyp2b10 Limch1 Rps23 Timm13 Rps27a H2ac6 Acaa1a Tuba1c Npm1 Myl12b Psma2 Atp6v0c Hsd11b1 Clic4 Cd14 Mfge8 Alas1
Copa Psmc2 Epn1 Polr1h Ostf1 Bdnf Ctsh Ifi27 Eif2s3x Polr2a Ftl1-ps2 Plk2 Psma7 Dipk2a Mcfd2 Ier3 Gdi1 Tab2 Vamp8 Nomo1 Lcn2 Dnaaf10 Ppp1r15b Hsp90b1 Apoe
Ybx1 Inmt Acod1 Tpt1 Manf Hey1 Ager Scgb1a1 Wbp1 Hdgf Uqcrh Hopx Lyz2 Txn1 Sf3b5 Wnk1 Rac1 Cnih1 Rps27rt Cd9 Ahnak Rpl6 U2af2
